# LJP006 A375 24H-BMS-387032-1.11

Organism: Homo sapiens
Source: Enrichr library LINCS L1000 Chem Pert
Set type: genes differentially expressed after treatment with a drug or compound
Resource: https://clue.io/

Up-regulated or higher (70):
- ABCB1 (ATP binding cassette subfamily B member 1)
- ACKR3 (atypical chemokine receptor 3)
- ADIRF (adipogenesis regulatory factor)
- ADRB2 (adrenoceptor beta 2)
- AKR1C1 (aldo-keto reductase family 1 member C1)
- AKR1C2 (aldo-keto reductase family 1 member C2)
- ATF3 (activating transcription factor 3)
- BHLHE40 (basic helix-loop-helix family member e40)
- BST2 (bone marrow stromal cell antigen 2)
- BTG2 (BTG anti-proliferation factor 2)
- CCL20 (C-C motif chemokine ligand 20)
- CD44 (CD44 molecule (IN blood group))
- CDKN1A (cyclin dependent kinase inhibitor 1A)
- CLDN1 (claudin 1)
- CLU (clusterin)
- CXCL2 (C-X-C motif chemokine ligand 2)
- CXCL3 (C-X-C motif chemokine ligand 3)
- CXCL8 (C-X-C motif chemokine ligand 8)
- CYP4B1 (cytochrome P450 family 4 subfamily B member 1)
- DDIT3 (DNA damage inducible transcript 3)
- DLD (dihydrolipoamide dehydrogenase)
- DNAJB2 (DnaJ heat shock protein family (Hsp40) member B2)
- DYRK3 (dual specificity tyrosine phosphorylation regulated kinase 3)
- EGR1 (early growth response 1)
- FGFR4 (fibroblast growth factor receptor 4)
- FHL2 (four and a half LIM domains 2)
- FOLR1 (folate receptor alpha)
- FOSB (FosB proto-oncogene, AP-1 transcription factor subunit)
- GADD45A (growth arrest and DNA damage inducible alpha)
- GDF15 (growth differentiation factor 15)
- GPC1 (glypican 1)
- GPC3 (glypican 3)
- H1-2 (H1.2 linker histone, cluster member)
- HBEGF (heparin binding EGF like growth factor)
- HERC5 (HECT and RLD domain containing E3 ubiquitin protein ligase 5)
- HMOX1 (heme oxygenase 1)
- HSPA1A (heat shock protein family A (Hsp70) member 1A)
- ID2 (inhibitor of DNA binding 2)
- IER5 (immediate early response 5)
- IFI27 (interferon alpha inducible protein 27)
- IFI44 (interferon induced protein 44)
- IL6 (interleukin 6)
- JUN (Jun proto-oncogene, AP-1 transcription factor subunit)
- JUNB (JunB proto-oncogene, AP-1 transcription factor subunit)
- KLF10 (KLF transcription factor 10)
- MDM2 (MDM2 proto-oncogene)
- MLF1 (myeloid leukemia factor 1)
- MMP1 (matrix metallopeptidase 1)
- MYC (MYC proto-oncogene, bHLH transcription factor)
- NAMPT (nicotinamide phosphoribosyltransferase)
- NRCAM (neuronal cell adhesion molecule)
- ODC1 (ornithine decarboxylase 1)
- PGC (progastricsin)
- PLK2 (polo like kinase 2)
- PPP1R15A (protein phosphatase 1 regulatory subunit 15A)
- PTP4A1 (protein tyrosine phosphatase 4A1)
- RBP4 (retinol binding protein 4)
- RND3 (Rho family GTPase 3)
- RRAD (RRAD, Ras related glycolysis inhibitor and calcium channel regulator)
- RSAD2 (radical S-adenosyl methionine domain containing 2)
- SELENOP (selenoprotein P)
- SESN1 (sestrin 1)
- SIK1 (salt inducible kinase 1)
- SLPI (secretory leukocyte peptidase inhibitor)
- TFPI2 (tissue factor pathway inhibitor 2)
- THBD (thrombomodulin)
- TMEM45A (transmembrane protein 45A)
- TNFAIP3 (TNF alpha induced protein 3)
- TNNC1 (troponin C1, slow skeletal and cardiac type)
- WIF1 (Wnt inhibitory factor 1)

Down-regulated or lower (36):
AURKA, AURKB, CCNA2, CD200, CEP55, CTBP2, CYP1B1, DLGAP5, EAPP, EPHA3, ERBB3, FZD7, H2AX, HMG20B, HMGB1, HNMT, ID4, IGFBP5, KIF11, KRT18, MARCKSL1, NDC80, NRP1, NUSAP1, PYGB,
RBPJ, RNF130, SLC5A3, SMC4, TCF7L2, TFAP2C, TIAM1, TNS3, TOP2A, VCAN, ZHX2
